Organism: Homo sapiens
Source: Enrichr library LINCS L1000 Chem Pert
Set type: genes differentially expressed after treatment with a drug or compound
Resource: https://clue.io/

Up-regulated or higher (116):
- ATP6V0E1 (ATPase H+ transporting V0 subunit e1)
- TNFRSF25 (TNF receptor superfamily member 25)
- ODR4 (odr-4 GPCR localization factor homolog)
- KCNF1 (potassium voltage-gated channel modifier subfamily F member 1)
- REX1BD (required for excision 1-B domain containing)
- DR1 (down-regulator of transcription 1)
- HNRNPL (heterogeneous nuclear ribonucleoprotein L)
- AVEN (apoptosis and caspase activation inhibitor)
- TCF20 (transcription factor 20)
- SPDEF (SAM pointed domain containing ETS transcription factor)
- LILRB3 (leukocyte immunoglobulin like receptor B3)
- ARSD (arylsulfatase D)
- MPC2 (mitochondrial pyruvate carrier 2)
- BAP1 (BRCA1 associated deubiquitinase 1)
- ELAC2 (elaC ribonuclease Z 2)
- PPP1R17 (protein phosphatase 1 regulatory subunit 17)
- MPIG6B (megakaryocyte and platelet inhibitory receptor G6b)
- PRCP (prolylcarboxypeptidase)
- ETV2 (ETS variant transcription factor 2)
- ANKRA2 (ankyrin repeat family A member 2)
- ARHGAP28 (Rho GTPase activating protein 28)
- PPIA (peptidylprolyl isomerase A)
- CA5BP1 (carbonic anhydrase 5B pseudogene 1)
- SLC17A7 (solute carrier family 17 member 7)
- BEST2 (bestrophin 2)
- UBTD1 (ubiquitin domain containing 1)
- ELP4 (elongator acetyltransferase complex subunit 4)
- H2AX (H2A.X variant histone)
- ARF3 (ARF GTPase 3)
- CD44 (CD44 molecule (IN blood group))
- CHRD (chordin)
- C11orf71 (chromosome 11 open reading frame 71)
- CNOT8 (CCR4-NOT transcription complex subunit 8)
- ACAT2 (acetyl-CoA acetyltransferase 2)
- ARID1A (AT-rich interaction domain 1A)
- GSC2 (goosecoid homeobox 2)
- CPN2 (carboxypeptidase N subunit 2)
- CA4 (carbonic anhydrase 4)
- FRS2 (fibroblast growth factor receptor substrate 2)
- IGFBP1 (insulin like growth factor binding protein 1)
- P4HA2 (prolyl 4-hydroxylase subunit alpha 2)
- CCDC59 (coiled-coil domain containing 59)
- CCNA2 (cyclin A2)
- SLC29A1 (solute carrier family 29 member 1 (Augustine blood group))
- HOMER2 (homer scaffold protein 2)
- CDKN2A (cyclin dependent kinase inhibitor 2A)
- NFKB2 (nuclear factor kappa B subunit 2)
- NABP1 (nucleic acid binding protein 1)
- HCG4B (HLA complex group 4B)
- GHR (growth hormone receptor)
- CORO1A (coronin 1A)
- ZNF91 (zinc finger protein 91)
- BHMT2 (betaine--homocysteine S-methyltransferase 2)
- CEP72 (centrosomal protein 72)
- PAGR1 (PAXIP1 associated glutamate rich protein 1)
- ABCB6 (ATP binding cassette subfamily B member 6 (LAN blood group))
- NOP10 (NOP10 ribonucleoprotein)
- KIAA0753 (KIAA0753)
- CCKBR (cholecystokinin B receptor)
- CCNA1 (cyclin A1)
- CALCRL (calcitonin receptor like receptor)
- MAP3K4 (mitogen-activated protein kinase kinase kinase 4)
- NOP14-AS1 (NOP14 antisense RNA 1)
- VWA7 (von Willebrand factor A domain containing 7)
- PNP (purine nucleoside phosphorylase)
- FBXL12 (F-box and leucine rich repeat protein 12)
- BCL7C (BAF chromatin remodeling complex subunit BCL7C)
- PMEPA1 (prostate transmembrane protein, androgen induced 1)
- CCND2 (cyclin D2)
- FAM53C (family with sequence similarity 53 member C)
- NOTCH1 (notch receptor 1)
- ZNF586 (zinc finger protein 586)
- DGCR8 (DGCR8 microprocessor complex subunit)
- CACNA1D (calcium voltage-gated channel subunit alpha1 D)
- CA12 (carbonic anhydrase 12)
- L1CAM (L1 cell adhesion molecule)
- DCTD (dCMP deaminase)
- MEIS3P1 (Meis homeobox 3 pseudogene 1)
- ALDOB (aldolase, fructose-bisphosphate B)
- PPFIBP2 (PPFIB scaffold protein 2)
- AKR1C2 (aldo-keto reductase family 1 member C2)
- GUCY1B2 (guanylate cyclase 1 soluble subunit beta 2 (pseudogene))
- APBB2 (amyloid beta precursor protein binding family B member 2)
- CDS2 (CDP-diacylglycerol synthase 2)
- CRISP1 (cysteine rich secretory protein 1)
- APBA1 (amyloid beta precursor protein binding family A member 1)
- RASA1 (RAS p21 protein activator 1)
- RAB3GAP2 (RAB3 GTPase activating non-catalytic protein subunit 2)
- GLP2R (glucagon like peptide 2 receptor)
- BAIAP2 (BAR/IMD domain containing adaptor protein 2)
- GNAQ (G protein subunit alpha q)
- HTR5A (5-hydroxytryptamine receptor 5A)
- NRG1 (neuregulin 1)
- DST (dystonin)
- ACP1 (acid phosphatase 1)
- MAP2K2 (mitogen-activated protein kinase kinase 2)
- UTP14A (UTP14A small subunit processome component)
- HERC6 (HECT and RLD domain containing E3 ubiquitin protein ligase family member 6)
- ABRAXAS2 (abraxas 2, BRISC complex subunit)
- ERBB3 (erb-b2 receptor tyrosine kinase 3)
- CTBP2 (C-terminal binding protein 2)
- COPZ2 (coat protein complex I subunit zeta 2)
- CRH (corticotropin releasing hormone)
- HNF4G (hepatocyte nuclear factor 4 gamma)
- NBR1 (NBR1 autophagy cargo receptor)
- ASMTL (acetylserotonin O-methyltransferase like)
- MTMR7 (myotubularin related protein 7)
- NCR3 (natural cytotoxicity triggering receptor 3)
- KCNK10 (potassium two pore domain channel subfamily K member 10)
- VCAM1 (vascular cell adhesion molecule 1)
- ICAM3 (intercellular adhesion molecule 3)
- LSM14A (LSM14A mRNA processing body assembly factor)
- CYP2E1 (cytochrome P450 family 2 subfamily E member 1)
- MFF (mitochondrial fission factor)
- ATXN2L (ataxin 2 like)
- EMG1 (EMG1 N1-specific pseudouridine methyltransferase)

Down-regulated or lower (142):
AASDHPPT, ACSBG1, ACSF2, ACTL6B, ACTN4, ACTR2, ACTR5, ACVR1, ADAMTS9, AHSG, AIMP2, AKT3, ALDOB, ALX3, AMACR, AMIGO2, ANKRD12, ANXA2P2, APBB2, ARAP2, ARHGAP22, ARHGAP25, ASB9, ASCL1, ATP2A3,
ATP6V1D, AURKA, B3GALT1, BAIAP3, BCLAF1, BHLHE40, BICD2, BLCAP, BLK, BTBD3, C11ORF48, CACNA1I, CAD, CASKIN2, CCDC15, CCDC81, CCL5, CD81, CDC14A, CDHR1, CDK5RAP3, CENPM, CEP135, CEP76, CFLAR,
CHD3, CHL1, CHRNA4, CLCA1, CLCNKB, CLN3, COBLL1, COIL, COPB2, COX7A2, CRB1, CROCCP3, CRY2, CRYBB1, CTAG2, CTNS, CUL9, DAXX, DBP, DCAF11, DEGS1, DRD1, DSP, DUSP3, EHMT1,
EIF1AX, ELF4, ELK4, EML3, EMX1, EP300, EPRS1, ERAP1, ERGIC3, ERLIN1, EYA2, FBXO11, FDFT1, FERMT2, FGA, FKBP1A, FOXD2, FPGT, GABRR2, GAPDH, GATA3, GYS1, HADH, HEG1, HFE,
HNRNPA3P1, IL12A, ITGA8, JMJD6, KCND3, KDSR, LAX1, LINC00574, LINC01565, LOC1720, METTL4, MSH6, MTCL1, NOC2L, NPR2, PIGB, PMAIP1, PMM2, POLD4, POP4, PTK2B, PUS7L, RAB21, RAC2, RFX5,
RPAP1, SGF29, SHB, SLC25A46, SMNDC1, STAT5B, TMCO1, TMEM258, TOP2A, TSR3, TSSK2, UBE2L6, UBE3B, USP14, VPS72, XBP1, ZDHHC6

Gene list: CPC014 A549 24H-km 00927-10.0
